CPC008 A375 6H-ncgc00182393-01-10.0
Homo sapiens, Enrichr library LINCS L1000 Chem Pert

Set type: genes differentially expressed after treatment with a drug or compound
Resource: https://clue.io/

Up-regulated or higher (158):
AASS, ABHD2, ABR, ACTG1, ADCYAP1, AGRN, AKAP8L, AKIRIN2-AS1, AKR1A1, AKR1B1, ANKRA2, ANKRD12, AP2S1, APOE, AQP1, ARL4A, ARPC2, ASRGL1, ATP11A, ATP1A1, AZGP1P1, BAP1, BBX, BCLAF1, BMAL1,
BNC2, BTNL2, C11orf71, CAPZA2, CAT, CAV2, CBLL1, CCDC59, CCDC81, CCDC91, CCHCR1, CCL25, CCND1, CCR9, CD44, CD81, CDC45, CDH3, CEP68, CFH, CHMP1B, CHMP4A, CLN3, CLU, CMAS,
CNOT3, CNOT8, COIL, COPZ2, DHRS12, DICER1, DNAI2, DPM2, ELAC2, EMG1, EMILIN1, ENSA, EP300, EPOR, ERG, ESR1, EZH2, FBXL12, FOXRED2, FZD9, GAA, GABRA3, GABRB3, GLP2R, GNAI3,
GPR107, GPR22, GRTP1, GTF2E2, HACD3, HEBP1, HEMK1, HLA-C, HLF, HLTF, HNF4G, HNRNPAB, HSD17B11, HSP90B1, HSPH1, IER3IP1, IFI44L, IGHM, IL27RA, INF2, INVS, ITPR1, KIRREL1, KNL1, KRT4,
L1CAM, LAMB4, LAP3, LDLR, LST1, MELK, MIA2, MNAT1, MPC2, MSX1, NABP1, NOTCH1, NPEPL1, NPM1, NR0B1, NR0B2, NR4A3, NRG1, NUP214, OAT, P4HA2, PKP3, PLCB3, PMAIP1, PMM2,
PPP2R2D, PRCP, PTK2B, RAB15, RASGRP2, REEP4, REEP5, REG1CP, RFC5, RFX5, RITA1, RNF34, RPA1, SMNDC1, STXBP1, SYNRG, SYTL2, TAF1A, TAF4, TCERG1, TCF12, TG, TGFB2, TLCD3A, TM4SF1,
UBE2C, UTP14A, VAV3, XK, XRCC4, XYLB, ZCCHC24, ZNF512B

Down-regulated or lower (68):
- AASDHPPT (aminoadipate-semialdehyde dehydrogenase-phosphopantetheinyl transferase)
- ABCC8 (ATP binding cassette subfamily C member 8)
- ACTB (actin beta)
- APAF1 (apoptotic peptidase activating factor 1)
- ARHGEF17 (Rho guanine nucleotide exchange factor 17)
- ASB1 (ankyrin repeat and SOCS box containing 1)
- ASMT (acetylserotonin O-methyltransferase)
- ATP5MJ (ATP synthase membrane subunit j)
- BHLHE40 (basic helix-loop-helix family member e40)
- BMP15 (bone morphogenetic protein 15)
- BNIP3L (BCL2 interacting protein 3 like)
- CASP3 (caspase 3)
- CCDC33 (coiled-coil domain containing 33)
- CCN2 (cellular communication network factor 2)
- CDK16 (cyclin dependent kinase 16)
- CES3 (carboxylesterase 3)
- CHIC2 (cysteine rich hydrophobic domain 2)
- CNIH1 (cornichon family member 1)
- CNOT7 (CCR4-NOT transcription complex subunit 7)
- DAXX (death domain associated protein)
- DCAF8 (DDB1 and CUL4 associated factor 8)
- DDR2 (discoidin domain receptor tyrosine kinase 2)
- DEGS1 (delta 4-desaturase, sphingolipid 1)
- DHRS2 (dehydrogenase/reductase 2)
- DNPH1 (2'-deoxynucleoside 5'-phosphate N-hydrolase 1)
- DPP6 (dipeptidyl peptidase like 6)
- DUSP3 (dual specificity phosphatase 3)
- EBP (EBP cholestenol delta-isomerase)
- EGFR (epidermal growth factor receptor)
- ELMO1 (engulfment and cell motility 1)
- FBN1 (fibrillin 1)
- FDFT1 (farnesyl-diphosphate farnesyltransferase 1)
- GCAT (glycine C-acetyltransferase)
- GPATCH3 (G-patch domain containing 3)
- H2AC8 (H2A clustered histone 8)
- HIF1AN (hypoxia inducible factor 1 subunit alpha inhibitor)
- HLA-DMA (major histocompatibility complex, class II, DM alpha)
- HROB (homologous recombination factor with OB-fold)
- ITCH (itchy E3 ubiquitin protein ligase)
- KCNQ3 (potassium voltage-gated channel subfamily Q member 3)
- LINC01565 (long independently transcribed non-coding RNA 1565)
- LIPA (lipase A, lysosomal acid type)
- LPGAT1 (lysophosphatidylglycerol acyltransferase 1)
- LSR (lipolysis stimulated lipoprotein receptor)
- MAPKAPK2 (MAPK activated protein kinase 2)
- MYL9 (myosin light chain 9)
- NOVA1 (NOVA alternative splicing regulator 1)
- NUS1P3 (NUS1 pseudogene 3)
- OGDH (oxoglutarate dehydrogenase)
- PDE4DIP (phosphodiesterase 4D interacting protein)
- PFKL (phosphofructokinase, liver type)
- PLSCR2 (phospholipid scramblase 2)
- POP4 (POP4 ribonuclease P/MRP subunit)
- PSME2 (proteasome activator subunit 2)
- RAC2 (Rac family small GTPase 2)
- RECK (reversion inducing cysteine rich protein with kazal motifs)
- RPN1 (ribophorin I)
- RTN2 (reticulon 2)
- RXYLT1 (ribitol xylosyltransferase 1)
- SESN1 (sestrin 1)
- SLC29A1 (solute carrier family 29 member 1 (Augustine blood group))
- STAT5B (signal transducer and activator of transcription 5B)
- TNFRSF4 (TNF receptor superfamily member 4)
- USP6NL (USP6 N-terminal like)
- ZSCAN12 (zinc finger and SCAN domain containing 12)
- ZSCAN16 (zinc finger and SCAN domain containing 16)
- ZYX (zyxin)
- ZZEF1 (zinc finger ZZ-type and EF-hand domain containing 1)
